# CPC008 PC3 6H-ncgc00165199-01-10.0

Organism: Homo sapiens
Source: Enrichr library LINCS L1000 Chem Pert
Set type: genes differentially expressed after treatment with a drug or compound
Resource: https://clue.io/

Up-regulated or higher (31):
RASA1, IGHM, TRAM2, RETSAT, COPZ2, C6orf62, ANGEL2, APBB2, ERBB2, NFIB, COPS8, CA4, APPBP2, AIRIM, APOE, CD4, CDV3, PSMG1, RSU1, COLGALT2, LAP3, HDAC6, GZMH, HMOX2, ZNF91,
CHRD, NIBAN1, CLEC1B, ZNF586, CNNM3, C6orf47

Down-regulated or lower (17):
CHIC2, HDLBP, LMO4, DPF2, ATF1, DAXX, BCKDK, ARID4B, HNRNPH3, JMJD6, CLDN7, NOS3, DMAC2L, ASB4, KNL1, GNPDA1, PRR15L
